# Perturb_501_KD_TLR3/BRF1_SRP382324

Organism: Homo sapiens
Source: Harmonizome dataset PerturbAtlas Signatures of Differentially Expressed Genes for Gene Perturbations
Set type: gene perturbation
Association: gene-gene perturbation associations by differential expression of gene A following perturbation of gene B
Measurement: gene expression by RNA-seq

KD perturbation targeting TLR3/BRF1 in A549 cell line (Study accession: SRP382324) (PerturbAtlas)

Increased expression (100):
TSC2, MMACHC, VTI1B, MRNIP, TMEM63A, NME7, IKBKG, LDLRAD2, ATP6V1C2, UQCC6, SNX22, PDGFRL, PDAP1, RCC1L, NOPCHAP1, C12orf43, BBIP1, PAQR3, SNAP47, SPATA21, GYG1, FKRP, KRT8, KRR1, STRADB,
KIF1B, SLC26A1, FBXW8, DOP1A, LHFPL5, MED16, HIF1A, HPS3, RAPSN, CD37, TMEM92, CFAP73, LTO1, BMP6, BEST1, SHLD2, IQGAP2, DLD, ADRM1, PFKFB2, MROH8, GPR137, MALSU1, FUZ, STAG3,
STAB1, TMEM258, DNASE1, UQCC2, SNX32, ITGA7, SLC19A1, RNF123, ENO3, WDR90, FADS1, SLC39A9, HRNR, IL18BP, SLC4A4, ADGRG5, MTBP, GTPBP6, TCHP, THBS1, SAMD14, RRBP1, SCTR, TSR2, TECPR1,
CLVS1, MYL6, AP4M1, MXRA8, PI4KA, ACBD6, ZNF575, GRIP2, EME2, POLRMT, CIITA, ZACN, NUP88, CCDC159, SNRPA, CDC42SE1, IGF2BP3, TPSG1, ARHGEF39, STAC3, CIDEB, SSR4, KCNAB1, TP53I13, XRCC1

Decreased expression (100):
- GADD45GIP1 (GADD45G interacting protein 1)
- NUDT6 (nudix hydrolase 6)
- CARHSP1 (calcium regulated heat stable protein 1)
- FAS (Fas cell surface death receptor)
- CCDC85B (coiled-coil domain containing 85B)
- RIPOR1 (RHO family interacting cell polarization regulator 1)
- TTC31 (tetratricopeptide repeat domain 31)
- TUBA1C (tubulin alpha 1c)
- COA3 (cytochrome c oxidase assembly factor 3)
- CYFIP1 (cytoplasmic FMR1 interacting protein 1)
- C22orf23 (chromosome 22 open reading frame 23)
- TATDN1 (TatD DNase domain containing 1)
- SPTB (spectrin beta, erythrocytic)
- WWP1 (WW domain containing E3 ubiquitin protein ligase 1)
- C15orf40 (chromosome 15 open reading frame 40)
- FAAP100 (FA core complex associated protein 100)
- THRA (thyroid hormone receptor alpha)
- XYLT2 (xylosyltransferase 2)
- PPP2R3B (protein phosphatase 2 regulatory subunit B''beta)
- LOC100130705
- HIF1AN (hypoxia inducible factor 1 subunit alpha inhibitor)
- C11orf68 (chromosome 11 open reading frame 68)
- DMAC2L (distal membrane arm assembly component 2 like)
- NUDT3 (nudix hydrolase 3)
- ATP2C2 (ATPase secretory pathway Ca2+ transporting 2)
- HIP1R (huntingtin interacting protein 1 related)
- HNRNPU (heterogeneous nuclear ribonucleoprotein U)
- ENOSF1 (enolase superfamily member 1)
- UNK (unk zinc finger)
- CHMP1B (charged multivesicular body protein 1B)
- DENND3 (DENN domain containing 3)
- CLBA1 (clathrin binding box of aftiphilin containing 1)
- CIAO3 (cytosolic iron-sulfur assembly component 3)
- MAN1B1 (mannosidase alpha class 1B member 1)
- NGEF (neuronal guanine nucleotide exchange factor)
- FXR2 (FMR1 autosomal homolog 2)
- EIF2AK2 (eukaryotic translation initiation factor 2 alpha kinase 2)
- SLC25A22 (solute carrier family 25 member 22)
- RHOBTB2 (Rho related BTB domain containing 2)
- SVIL (supervillin)
- TFPI (tissue factor pathway inhibitor)
- ZNF862 (zinc finger protein 862)
- WDR24 (WD repeat domain 24)
- FBLIM1 (filamin binding LIM protein 1)
- RNF213 (ring finger protein 213)
- LRRN2 (leucine rich repeat neuronal 2)
- ST3GAL6 (ST3 beta-galactoside alpha-2,3-sialyltransferase 6)
- KCTD9 (potassium channel tetramerization domain containing 9)
- DENND1C (DENN domain containing 1C)
- SLC68A1 (solute carrier family 68 member 1)
- ARRDC1 (arrestin domain containing 1)
- DYNLL1 (dynein light chain LC8-type 1)
- NTPCR (nucleoside-triphosphatase, cancer-related)
- EIF3G (eukaryotic translation initiation factor 3 subunit G)
- SDR39U1 (short chain dehydrogenase/reductase family 39U member 1)
- PLLP (plasmolipin)
- C1orf159 (chromosome 1 open reading frame 159)
- KCTD19 (potassium channel tetramerization domain containing 19)
- TMEM80 (transmembrane protein 80)
- HAS3 (hyaluronan synthase 3)
- PIEZO1 (piezo type mechanosensitive ion channel component 1 (Er blood group))
- FTSJ3 (FtsJ RNA 2'-O-methyltransferase 3)
- ZNF655 (zinc finger protein 655)
- LRRC75A (leucine rich repeat containing 75A)
- MZF1 (myeloid zinc finger 1)
- PRPH (peripherin)
- DYM (dymeclin)
- NLRC3 (NLR family CARD domain containing 3)
- ACOT13 (acyl-CoA thioesterase 13)
- CCNB2 (cyclin B2)
- TBC1D8 (TBC1 domain family member 8)
- SH2D2A (SH2 domain containing 2A)
- FBLN1 (fibulin 1)
- ORC1 (origin recognition complex subunit 1)
- CLMP (CXADR like cell adhesion molecule)
- PIAS1 (protein inhibitor of activated STAT 1)
- LMTK1 (lemur tail kinase 1)
- ACOT2 (acyl-CoA thioesterase 2)
- MARS1 (methionyl-tRNA synthetase 1)
- HCFC1R1 (host cell factor C1 regulator 1)
- GREP1 (glycine rich extracellular protein 1)
- LSAMP (limbic system associated membrane protein)
- SBF2 (SET binding factor 2)
- PCGF1 (polycomb group ring finger 1)
- PRRT2 (proline rich transmembrane protein 2)
- PSMC1 (proteasome 26S subunit, ATPase 1)
- SIAE (sialic acid acetylesterase)
- IDI2 (isopentenyl-diphosphate delta isomerase 2)
- BRSK2 (BR serine/threonine kinase 2)
- MCMDC2 (minichromosome maintenance domain containing 2)
- LNX1 (ligand of numb-protein X 1)
- AHDC1 (AT-hook DNA binding motif containing 1)
- IL12RB2 (interleukin 12 receptor subunit beta 2)
- DNAH10 (dynein axonemal heavy chain 10)
- TTN (titin)
- DGKQ (diacylglycerol kinase theta)
- JPT1 (Jupiter microtubule associated homolog 1)
- JUN (Jun proto-oncogene, AP-1 transcription factor subunit)
- RASGRP4 (RAS guanyl releasing protein 4)
- KIF22 (kinesin family member 22)
